Pravastatin (sodium)_AN3 CA
Homo sapiens, Harmonizome dataset Tahoe Therapeutics Tahoe 100M Perturbation Atlas

Pravastatin (sodium) perturbation in AN3 CA cell line (Tahoe Therapeutics)

Set type: drug perturbation
Association: gene-drug perturbation associations by differential expression of gene following drug perturbation
Measurement: gene expression by RNA-seq

Increased expression (100):
MEST, EIF3A, HSP90AB1, PCBP2, HNRNPA2B1, GBE1, QKI, ZFP36L1, NFIB, PNN, TPX2, NPM1, VIM, GPBP1, CAMTA1, ZMYM2, VEGFA, ZNF292, CBX3, NAMPT, PRPF40A, NEDD4L, DDIT4, BNIP3L, LUC7L2,
TOP2A, KTN1, SSBP2, LUC7L3, BIRC6, RPS2, RTN4, RBM25, P4HA1, RLF, SFPQ, RPL13A, DYRK1A, RICTOR, HNRNPM, NBAS, ID2, EEF1G, RPS12, TPD52, LMNB1, SMAP1, GOLGA4, HELZ, PDS5B,
FRMD6, UBA6, HNRNPR, ZEB1, PSMD11, CASC3, NFKBIA, PPP1R12A, KMT2E, UBR2, PPP4R2, SOX9, FGFR1, TOP1, WAC, PHC3, UBE2D3, VMP1, PRRC2C, PDK3, HACE1, RAD21, NUCKS1, AHCTF1, CDK19,
MALSU1, OFD1, RO60, FAM13A, FMNL2, PTPN12, YBX1, CLPX, HDGFL3, DENND4C, SKAP2, MYO10, XPO1, NUP58, RAB6A, GLS2, TXNL1, RSRC2, PLEKHA4, SF3B1, LSM14A, DIAPH1, TAF1D, NR2F1, ANP32B

Decreased expression (100):
GAPDH, PDE4D, PEG10, CADM2, FTL, THSD4, ACTG1, TPK1, GNB1, TSHZ2, RPL35A, KDM5B, EGR1, IER3, SCD, TPT1, HNRNPD, RAB7A, CUX1, HSPA5, TCF12, HMGA1, RPS25, RPS23, VTI1A,
IGF2, RALY, B3GALT1, HELLS, SYNE2, RPL11, PPP1R9A, MACF1, FNDC3B, RPL37, HSP90AA1, FBXL7, FBXO11, FBXL17, LOC112694756, ZBTB20, MARCHF6, INTS6, KANK1, AP3B1, ARL15, PDIA3, HMGB1, NFAT5, TPM4,
SH3PXD2B, MYOF, AK1, CDK13, BCAS3, HDAC8, RPL34, NF1, FOXO3, DEK, RPL31, FUS, DHX9, EIF1, DENND1A, PTMA, EEF2, FN1, ARIH1, TMSB10, RERE, IMMP2L, P4HB, EXOC4, FAF1,
SCMH1, TUBB, RSU1, PARP14, SLC38A2, PITPNC1, SMCHD1, DYNC1H1, CENPP, LARP4B, BPTF, DDX1, AKR1C1, E2F3, RPS15, ARID4B, TJP1, ATG10, CCND1, LIPG, RPS27A, FAM193A, ATP5F1B, SOBP, HNRNPH1
